Organism: Rattus norvegicus
Source: Enrichr library Drug Perturbations from GEO
Set type: genes differentially expressed after treatment with a drug or compound
Resource: http://www.ncbi.nlm.nih.gov/geo/

Up-regulated or higher (332):
Setd6, Gsta5, Xpo1, Rint1, Sesn2, Oscp1, R3hcc1, Efcab7, Frs3, Rbm33, Sdad1, Slc17a1, Gde1, Ugt2b7, Tma16, Arhgef2, Tmed5, Clcf1, Nod1, Gins3, Dscc1, Med8, Ifrd1, Sap30l, Uchl5,
Pole2, Znrd2, Kif15, Tp53rkb, Slc30a1, Nxt2, Map3k6, Hmox1, Mx1, Palb2, Cpe, Pcgf5, Chaf1b, Ptges2, Rad54l, LOC100911961, Uqcc3, Sult1c2a, Myo5a, Epha2, Aarsd1, Mcm6, Ccne1, Lysmd2, Slc40a1,
Tsen2, Ppp1r3c, Plgrkt, Abhd2, Fgfbp3, Rad52, Gch1, Cst6, P2ry2, Kctd15, Trim34, Dcbld2, Slc30a2, Rrp8, Mtrf1, Topbp1, Nsmce4a, Neurl4, Hspa1a, Tmem140, Adam17, Tyro3, Grhl1, Ago3, Csrp1,
Pkd2l2, Lcn2, S100a6, Ada, Dlx1, Angptl8, Lmnb2, Mapkapk5, C8h11orf71, Tcp11l1, LOC690768, Acot4, Niban2, Hspa1b, Bbs1, S100a11, Traip, Slc48a1, Pla2g1b, Pold1, Sult1c2al1, Cyb561d1, Aunip, Plat, Sncg,
Bcs1l, Cep290, Fkbp5, Gins1, Nop9, Mybl2, Taf11l1, Ndufaf3, Mad2l2, Bambi, Jag1, Pfkp, Ifit2, Gsta3, Nhej1, Sft2d3, Chaf1a, Fancb, Fads3, Gba3, Fubp1, Piezo1, Uck2, Mt2, Dnaaf1,
Zfp367, Zfp518a, Parp10, Naglu, Siral2, Dram1, Gli4, Ubxn11, Ocrl, Mmp15, Clspn, Dok1, Recql4, Fancd2, Tubb2a, Pprc1, Ece2, Ahnak, Cdr2, Fzd8, Gtf2h4, C2h4orf46, Ttc39b, Fam98b, Coq3,
Mex3b, Nqo1, Trip13, Dyrk3, Tmsb10, Tex10, Cited1, Gpr15lg, Klf5, Shc4, Trib3, Mcm10, Snx10, Slc12a6, Slc20a1, Nol8, Enpp2, Zscan12, Vps4a, Asah2, Ucp2, Nabp1, Nedd1, Abcb1b, Il10rb,
Mthfd2l, Plekho1, Maff, LOC100362543, Sbsn, Zfand2b, Alkbh3, Arhgap11a, Slc3a2, Slc1a5, Tgfb1, Mmaa, Rad51c, Ripk2, Taldo1, Cryl1, Tcf7, Osgin2, Rhoh, Lsmem2, Dnaja4, Cutc, LOC102549726, Fcgr2al1, LOC687839,
Tnfrsf12a, Lancl2, Psca, Gnptab, Cyp4b1, Slc6a14, Dusp12, Rrp7a, Riok3, Etfbkmt, Arl2, Enkd1, Kiaa0232, Cebpa, Calr3, Casp4, Cenpk, Rnd1, Dusp1, Agps, Foxq1, Hspb8, Taf1b, Hpf1, Naa50,
Dbr1, Samd4a, Gpn2, Srbd1, Prss36, Gpnmb, Lgals4, Rpl37l2, Poc5, Mettl22, Lnpk, Zfp26, Alg10, Slc25a28, Fnip1, Ampd3, Otud4, Tsc22d2, Eef1akmt2, Cenps, Aldh3b1, Lyst, C10h17orf75, Dnajc18, Pax9,
Socs2, S100a10, Il17re, Aida, Mt1a, Pvr, Gdf15, Eif2b3, Slc7a11, Zfp354a, Armcx5, Hirip3, Cdt1, Dnajc3, Ppip5k1, Ccdc74a, Zc3h6, Prkar2b, Aldh1a1, LOC500013, Odr4, Sult1c2, DDIT4L2, Bard1, Nudt11,
Gadd45g, Sufu, Pola2, Lhx2, Slfn9, Chsy1, Lgals3, Abcc2, Id1, Arfrp1, Rpa2, Pask, Rhebl1, Atp23, Ppp1r15a, S100g, Ddit3, Orc1, Rfc4, Herc6, Brme1, Emp1, Zwint, Piga, Chrac1,
Med30, Snx7, Gadd45a, Wipi2, Sacs, Ccdc34, Mdm2, Zfand2a, Trdmt1, Tlr1, Pkmyt1, Tgfbi, Erbb2, LOC100363863, Atad5, Donson, Slfn2, Atf3, Lin54, Hexb, Sting1, Pold2, Ctse, Taf4b, Slc17a3,
Mmp11, Slc25a33, Sema3b, Caprin2, Clic1, Uhrf1, Akr1b15

Down-regulated or lower (268):
Ighe Agt Itih4 Gzmk Hdc Bco1 Pck1 Mttp Cfi Fam180a Slc26a1 Gstt3 Ido1 Kcna1 Aqp8 Map2k6 Sult1a1 Ccni Cyp2d2 Cyp2b2 Tgfb3 Spink4 Cnp Patj Itpr1
Slc39a4 Acadm Col8a1 Lgr4 Hexim1 Gimap6 Plcb1 N5 Serpind1 C4bpa Itih2 Pbld1 Slamf9 Gbe1 Unc13c Scamp5 Tifa Igsf21 Nedd9 Ankrd37 Evc Rida Atp2c2 Pitpnm1 Add2
LOC100912222 Adk Cyp2c23 Grb14 Gpm6a Dpyd Gc Slc27a2 Abcg8 Mbl2 Dhtkd1 Fam89a RT1-Da Hist3h2ba Pon3 Cyp2b3 Gripap1 Rap2a Hmgcs1 Camkmt Serpinf2 Plaat5 Slc30a3 Edn2 Cyp2c6
Ccn3 Hmgcs2 Phyh Lrrn2 Creb3l3 Mug1 LOC100912727 Cyp2t1 Ghr Acbd5 RGD1559600 Gsg1l Azgp1 Hsdl2 Slc39a2 Upk3a Zdhhc9 C5 Maged1 LOC100910396 Pik3ap1 Kng2 Shmt1 A2m Tm7sf2
Aldob Igfbp4 Vil1 LOC501038 Ifitm3 Acp5 Dcxr Nnt Cyp2f4 Rwdd2b Mgarp Cdk2ap2 Cyb5r2 Pik3c2g C8b Adam18 Gamt Ankrd44 Amacr Dhrs1 Adipoq Esr1 Ptov1 Grcc10 Abcg5
Cdkn1c Fabp1 Abcc6 Ctnnd1 Alpi Neu2 Nkg7 Arhgef26 Myh6 Ccl9 Slc25a29 Tmem198b Tns3 Ccl4 Igfbpl1 Parm1 Scnn1b Slc22a28 Hpx Vkorc1 Aldh4a1 Pgcka1 Dpp7 Uros Mylk
Plac8 Serpina1 Chrnd Fam216b Dixdc1 Cxcr3 Fetub Slc2a5 Lap3 Adrb3 Plg Narf Lyzl6 Cideb Angptl3 Cp Rapgef4 Ebp Egr1 Lgals2 Hpd Xbp1 LOC100364969 Chi3l1 RGD1562704
Itih3 Pdha2 A1I3 Spp2 Anxa6 Cyb5a Hao1 Eci2 Dhrs7 Etl4 Islr Ttr Chrna2 St3gal1 Cpq Serpinc1 Col18a1 Sqor F5 Alox15 Dbi Lyz2 Saysd1 Matn1 Ngef
Sdc2 Il2rb Slc9d1 Pzp2 Vtn Pde6g Cps1 Fbxl13 Scp2 Cyp2a1 Cyp4a1 Serpina3n Kcng3 Pah Urah Onecut1 Hsd17b4 Cdo1 Hsd17b13 Slc24a3 Grk1 Syndig1 Pdzk1 Aldh1b1 Stard13
Aspdh Bnip3 Oat Sppl2a Ddc Arg1 Cfhr2l1 Dusp6 Nupr1 Slc25a21 Pepf Uox Slc2a2 Cd4 Baat Apob F10 Atp11a Zfp341 Adam7 Anks4b Ackr4 Egln3 Sult1b1 Tp53bp1
Zfp36 Hgfac Bdh1 Tril RGD1308143 C9 Apoc1 Igsf11 Prkg2 Itih1 Hrg Yipf2 Mal2 Pigr Serping1 G6pc1 Mertk Creb3l1

Gene set: Sodium dichromate 25408 rat GSE31503 sample 3285
Study: GSE31503
